# LJP007 A375 24H-NVP-BGT226-0.12

Organism: Homo sapiens
Source: Enrichr library LINCS L1000 Chem Pert
Set type: genes differentially expressed after treatment with a drug or compound
Resource: https://clue.io/

Up-regulated or higher (136):
- ABHD11 (abhydrolase domain containing 11)
- GPRC5A (G protein-coupled receptor class C group 5 member A)
- ARHGEF2 (Rho/Rac guanine nucleotide exchange factor 2)
- XYLT1 (xylosyltransferase 1)
- CAPN3 (calpain 3)
- TATDN2 (TatD DNase domain containing 2)
- CCNB1IP1 (cyclin B1 interacting protein 1)
- BRD1 (bromodomain containing 1)
- LETMD1 (LETM1 domain containing 1)
- TPD52 (tumor protein D52)
- MAFF (MAF bZIP transcription factor F)
- NEAT1 (nuclear paraspeckle assembly transcript 1)
- SVIL (supervillin)
- ZDHHC11 (zDHHC palmitoyltransferase 11)
- MUC5B (mucin 5B, oligomeric mucus/gel-forming)
- LPIN1 (lipin 1)
- NPIPA1 (nuclear pore complex interacting protein family member A1)
- CP (ceruloplasmin)
- RIOK3 (RIO kinase 3)
- SLC16A6 (solute carrier family 16 member 6)
- HLA-E (major histocompatibility complex, class I, E)
- HP (haptoglobin)
- RETREG2 (reticulophagy regulator family member 2)
- SYNE3 (spectrin repeat containing nuclear envelope family member 3)
- DUSP10 (dual specificity phosphatase 10)
- TST (thiosulfate sulfurtransferase)
- GALE (UDP-galactose-4-epimerase)
- CDK19 (cyclin dependent kinase 19)
- AMDHD2 (amidohydrolase domain containing 2)
- STX1A (syntaxin 1A)
- SFRP4 (secreted frizzled related protein 4)
- WASF3 (WASP family member 3)
- LMO3 (LIM domain only 3)
- XIST (X inactive specific transcript)
- CAMK2N1 (calcium/calmodulin dependent protein kinase II inhibitor 1)
- MAN2C1 (mannosidase alpha class 2C member 1)
- GCC2 (GRIP and coiled-coil domain containing 2)
- PER2 (period circadian regulator 2)
- DNAJB2 (DnaJ heat shock protein family (Hsp40) member B2)
- UFM1 (ubiquitin fold modifier 1)
- MFAP5 (microfibril associated protein 5)
- SNHG32 (small nucleolar RNA host gene 32)
- TSPO (translocator protein)
- SRD5A1 (steroid 5 alpha-reductase 1)
- SQSTM1 (sequestosome 1)
- BEX1 (brain expressed X-linked 1)
- COQ8A (coenzyme Q8A)
- MVP (major vault protein)
- POPDC3 (popeye domain cAMP effector 3)
- GPATCH8 (G-patch domain containing 8)
- TCTA (T cell leukemia translocation altered)
- SPATA20 (spermatogenesis associated 20)
- TGM2 (transglutaminase 2)
- IGHD (immunoglobulin heavy constant delta)
- TUG1 (taurine up-regulated 1)
- SFTPD (surfactant protein D)
- RNMT (RNA guanine-7 methyltransferase)
- PAMR1 (peptidase domain containing associated with muscle regeneration 1)
- VAT1 (vesicle amine transport 1)
- TAPBPL (TAP binding protein like)
- KLF5 (KLF transcription factor 5)
- LAMB3 (laminin subunit beta 3)
- TCEAL4 (transcription elongation factor A like 4)
- MGAT4B (alpha-1,3-mannosyl-glycoprotein 4-beta-N-acetylglucosaminyltransferase B)
- MFGE8 (milk fat globule EGF and factor V/VIII domain containing)
- TPP1 (tripeptidyl peptidase 1)
- MTA1 (metastasis associated 1)
- ISG20 (interferon stimulated exonuclease gene 20)
- R3HDM2 (R3H domain containing 2)
- VGF (VGF nerve growth factor inducible)
- BHLHE41 (basic helix-loop-helix family member e41)
- NPDC1 (neural proliferation, differentiation and control 1)
- PARP6 (poly(ADP-ribose) polymerase family member 6)
- CEMIP (cell migration inducing hyaluronidase 1)
- ME2 (malic enzyme 2)
- CHI3L1 (chitinase 3 like 1)
- SH3YL1 (SH3 and SYLF domain containing 1)
- AGTPBP1 (ATP/GTP binding carboxypeptidase 1)
- EPS8 (EGFR pathway substrate 8, signaling adaptor)
- DEPTOR (DEP domain containing MTOR interacting protein)
- ST13 (ST13 Hsp70 interacting protein)
- KRT19 (keratin 19)
- WDR45 (WD repeat domain 45)
- AREG (amphiregulin)
- POLR1D (RNA polymerase I and III subunit D)
- CRELD2 (CRELD disulfide isomerase 2)
- CELF2 (CUGBP Elav-like family member 2)
- PTP4A1 (protein tyrosine phosphatase 4A1)
- SLC6A15 (solute carrier family 6 member 15)
- LCN2 (lipocalin 2)
- DDIT3 (DNA damage inducible transcript 3)
- IRS2 (insulin receptor substrate 2)
- TSPAN8 (tetraspanin 8)
- RSL1D1 (ribosomal L1 domain containing 1)
- ATF4 (activating transcription factor 4)
- PYGB (glycogen phosphorylase B)
- GREB1 (growth regulating estrogen receptor binding 1)
- PHF3 (PHD finger protein 3)
- ISLR (immunoglobulin superfamily containing leucine rich repeat)
- PTCH1 (patched 1)
- ZNF277 (zinc finger protein 277)
- LOC399491
- PLCB4 (phospholipase C beta 4)
- CCDC92 (coiled-coil domain containing 92)
- ZFAND1 (zinc finger AN1-type containing 1)
- LOC100499177
- MMP11 (matrix metallopeptidase 11)
- CD55 (CD55 molecule (Cromer blood group))
- NT5E (5'-nucleotidase ecto)
- TENT5A (terminal nucleotidyltransferase 5A)
- RHOV (ras homolog family member V)
- WIPI1 (WD repeat domain, phosphoinositide interacting 1)
- ITGA6 (integrin subunit alpha 6)
- AHNAK2 (AHNAK nucleoprotein 2)
- IGBP1 (immunoglobulin binding protein 1)
- PNKP (polynucleotide kinase 3'-phosphatase)
- FXYD3 (FXYD domain containing ion transport regulator 3)
- EIF3D (eukaryotic translation initiation factor 3 subunit D)
- LGR5 (leucine rich repeat containing G protein-coupled receptor 5)
- SRPX (sushi repeat containing protein X-linked)
- ITGB4 (integrin subunit beta 4)
- NR1D2 (nuclear receptor subfamily 1 group D member 2)
- NUPR1 (nuclear protein 1, transcriptional regulator)
- CD44 (CD44 molecule (IN blood group))
- PERP (p53 apoptosis effector related to PMP22)
- PKD1P1 (polycystin 1, transient receptor potential channel interacting pseudogene 1)
- IDS (iduronate 2-sulfatase)
- ETV5 (ETS variant transcription factor 5)
- TAF1D (TATA-box binding protein associated factor, RNA polymerase I subunit D)
- ITPR3 (inositol 1,4,5-trisphosphate receptor type 3)
- TSPAN4 (tetraspanin 4)
- ACP6 (acid phosphatase 6, lysophosphatidic)
- LAMC2 (laminin subunit gamma 2)
- CTSK (cathepsin K)
- TXNL4B (thioredoxin like 4B)
- LONP2 (lon peptidase 2, peroxisomal)

Down-regulated or lower (142):
ACAT2, ACKR3, ADI1, AK4, AKR1C3, ALDOC, ANPEP, APOC1, AQP1, AQP3, ATP6V1D, AUTS2, AZGP1, BCHE, BIRC2, BLNK, BST2, C1orf115, CA12, CCNA2, CCND3, CCNE1, CD14, CD36, CDC25A,
CDK1, COL4A1, COL4A2, CPB1, CPE, CRYAB, CSRP2, CSTA, CTSC, CYTL1, DDX3Y, DEFB1, DLGAP5, DPT, DSE, DYNLT1, EFEMP1, EIF5A, ELAVL1, EPB41L2, EPHA3, EZR, FEN1, FERMT2, FKBP1B,
FSTL1, GALNT1, GALNT14, GATM, GINS1, GINS2, GJA1, GRWD1, GSTA1, GZMB, H4C3, HEY1, HOXC10, HSD17B10, HSPA14, HSPA1A, IFI27, IGFBP7, KCTD12, KIF20A, KMO, KPNA2, KRT5, LMNB1, LSM1,
MAL, MCM10, MLLT11, MYCBP, NAT1, NKX3-1, NMU, NR2F6, NT5DC2, NTRK2, NUSAP1, OPN3, PBK, PCK1, PDE10A, PDZK1, PFKFB3, PFN2, PGAM1, PKIG, PLOD2, POGLUT2, POLE2, POP4, PPP1R3C,
PRDX1, PROM1, PTGDS, PXDN, QKI, RAB8A, RBP1, REEP5, RHOB, RPS4Y1, RPS6KA1, S100A4, S100A8, SACS, SEPHS1, SGK1, SHCBP1, SLC16A1, SLC27A2, SMCO4, SORL1, SPARC, SPARCL1, SRGN, STAB1,
STK17A, STMN1, TACSTD2, TBL1XR1, TCTN1, TF, TK1, TMEM109, TNFSF10, TUBB2A, TUBG1, TUSC3, TYMS, VCAM1, VDAC1, VOPP1, WT1
